BRD-K02708799_GSK-1059615_HA1E_24_h_0.04_um
Homo sapiens, Harmonizome dataset LINCS L1000 CMAP Signatures of Differentially Expressed Genes for Small Molecules

Set type: small molecule perturbation
Association: gene-small molecule associations by differential expression of gene following small molecule perturbation
Measurement: gene expression by L1000 assay

Increased expression (122):
- ABCA1 (ATP binding cassette subfamily A member 1)
- TIMP3 (TIMP metallopeptidase inhibitor 3)
- PLXNB2 (plexin B2)
- KLF10 (KLF transcription factor 10)
- MEF2C (myocyte enhancer factor 2C)
- MT1E (metallothionein 1E)
- INHBA (inhibin subunit beta A)
- RASA1 (RAS p21 protein activator 1)
- ATP8A1 (ATPase phospholipid transporting 8A1)
- PIGB (phosphatidylinositol glycan anchor biosynthesis class B)
- TNFSF10 (TNF superfamily member 10)
- CYP1B1 (cytochrome P450 family 1 subfamily B member 1)
- LMCD1 (LIM and cysteine rich domains 1)
- TP53 (tumor protein p53)
- CYP4B1 (cytochrome P450 family 4 subfamily B member 1)
- TRDV3 (T cell receptor delta variable 3)
- TRD (T cell receptor delta locus)
- QARS
- EGR1 (early growth response 1)
- AZGP1 (alpha-2-glycoprotein 1, zinc-binding)
- INSR (insulin receptor)
- ALDH1A2 (aldehyde dehydrogenase 1 family member A2)
- PADI2 (peptidyl arginine deiminase 2)
- MANSC1 (MANSC domain containing 1)
- SCG5 (secretogranin V)
- STK38L (serine/threonine kinase 38 like)
- FBLN1 (fibulin 1)
- SFRP4 (secreted frizzled related protein 4)
- COL1A1 (collagen type I alpha 1 chain)
- MTSS1 (MTSS I-BAR domain containing 1)
- LITAF (lipopolysaccharide induced TNF factor)
- TRIM22 (tripartite motif containing 22)
- ZNF586 (zinc finger protein 586)
- CRELD2 (CRELD disulfide isomerase 2)
- RPS4Y1 (ribosomal protein S4 Y-linked 1)
- RABGAP1L (RAB GTPase activating protein 1 like)
- KRT19 (keratin 19)
- HOXA10 (homeobox A10)
- TXNIP (thioredoxin interacting protein)
- PLAC8 (placenta associated 8)
- RUBCNL (rubicon like autophagy enhancer)
- SYNE2 (spectrin repeat containing nuclear envelope protein 2)
- GADD45B (growth arrest and DNA damage inducible beta)
- WDTC1 (WD and tetratricopeptide repeats 1)
- WNK1 (WNK lysine deficient protein kinase 1)
- CDKN1A (cyclin dependent kinase inhibitor 1A)
- GALC (galactosylceramidase)
- GNLY (granulysin)
- VASH1 (vasohibin 1)
- COL5A2 (collagen type V alpha 2 chain)
- CD55 (CD55 molecule (Cromer blood group))
- DDB2 (damage specific DNA binding protein 2)
- POSTN (periostin)
- CDK19 (cyclin dependent kinase 19)
- PSMB5 (proteasome 20S subunit beta 5)
- OLFML2A (olfactomedin like 2A)
- GREM1 (gremlin 1, DAN family BMP antagonist)
- IER2 (immediate early response 2)
- ITGBL1 (integrin subunit beta like 1)
- EGR3 (early growth response 3)
- GABRP (gamma-aminobutyric acid type A receptor subunit pi)
- CAMK2N1 (calcium/calmodulin dependent protein kinase II inhibitor 1)
- CCL20 (C-C motif chemokine ligand 20)
- AREG (amphiregulin)
- HSPA2 (heat shock protein family A (Hsp70) member 2)
- H4C3 (H4 clustered histone 3)
- ITGB5 (integrin subunit beta 5)
- GDF15 (growth differentiation factor 15)
- SLC26A2 (solute carrier family 26 member 2)
- 1060P11.3
- STAG2 (STAG2 cohesin complex component)
- COL8A2 (collagen type VIII alpha 2 chain)
- XIST (X inactive specific transcript)
- ADCY9 (adenylate cyclase 9)
- AMIGO2 (adhesion molecule with Ig like domain 2)
- MT1F (metallothionein 1F)
- GRAMD1C (GRAM domain containing 1C)
- ASPN (asporin)
- LIMCH1 (LIM and calponin homology domains 1)
- ABHD4 (abhydrolase domain containing 4, N-acyl phospholipase B)
- WDR13 (WD repeat domain 13)
- NCALD (neurocalcin delta)
- CYTH1 (cytohesin 1)
- COL10A1 (collagen type X alpha 1 chain)
- TSPAN8 (tetraspanin 8)
- TTC3 (tetratricopeptide repeat domain 3)
- SULF1 (sulfatase 1)
- LIMS1 (LIM zinc finger domain containing 1)
- GNB5 (G protein subunit beta 5)
- SEZ6L2 (seizure related 6 homolog like 2)
- PDGFD (platelet derived growth factor D)
- PLCL1 (phospholipase C like 1 (inactive))
- COL11A1 (collagen type XI alpha 1 chain)
- CRISP3 (cysteine rich secretory protein 3)
- DKK1 (dickkopf Wnt signaling pathway inhibitor 1)
- GNA11 (G protein subunit alpha 11)
- PHACTR2 (phosphatase and actin regulator 2)
- TMC5 (transmembrane channel like 5)
- CX3CL1 (C-X3-C motif chemokine ligand 1)
- ALDH5A1 (aldehyde dehydrogenase 5 family member A1)
- STON1 (stonin 1)
- THBS1 (thrombospondin 1)
- MKNK2 (MAPK interacting serine/threonine kinase 2)
- IQGAP1 (IQ motif containing GTPase activating protein 1)
- SON (SON DNA and RNA binding protein)
- MBP (myelin basic protein)
- EMP1 (epithelial membrane protein 1)
- SOCS2 (suppressor of cytokine signaling 2)
- DYRK3 (dual specificity tyrosine phosphorylation regulated kinase 3)
- EIF4G1 (eukaryotic translation initiation factor 4 gamma 1)
- C2CD5 (C2 calcium dependent domain containing 5)
- ISLR (immunoglobulin superfamily containing leucine rich repeat)
- EDN1 (endothelin 1)
- LXN (latexin)
- RAP1GAP2 (RAP1 GTPase activating protein 2)
- RTN2 (reticulon 2)
- PPIC (peptidylprolyl isomerase C)
- TMPO (thymopoietin)
- CDH11 (cadherin 11)
- FOXJ3 (forkhead box J3)
- MAP4K4 (mitogen-activated protein kinase kinase kinase kinase 4)
- MMP11 (matrix metallopeptidase 11)

Decreased expression (146):
ENO1, ZIC1, MUC4, PAX8, ALOX5, LTF, IGFBP2, MAPKAPK5, COL9A3, PMP22, BNIP3, EIF1AY, TSPAN13, C7, CBS, GPX3, SC5D, INSIG1, UCHL1, GLDC, SPAG4, NR2F1, TIMM8B, PPA1, CLU,
MRPL12, MAN1A1, TFRC, HMGCS1, FABP4, PGM1, CA1, PLAT, TMEM47, CYTL1, AK4, COX11, KCNJ16, SCRG1, CCND2, TFF3, HILPDA, ZW10, ALDOC, SRGN, HK2, HSPA6, FAM162A, PSMD12, ADH1B,
P4HA1, BCHE, GYG1, REG3A, POLR2L, PLPP3, AOX1, DDX3Y, MREG, CXCL8, NME1, MS4A6A, CYP3A5, AUTS2, CA9, RALA, ODC1, ATP2B4, SCML1, KLF4, S100A8, COL6A2, LMO4, LOC100505650, DDC,
TARS1, HGF, ARHGAP29, ESR1, AKR1B1, LGR5, PRSS2, IGFBP3, SKIC8, CD36, ADAMTS1, PGAM1, KLK6, PLA2G2A, SKP1, CHN2, RAMP1, KLK10, S100A9, HLA-DPA1, EGLN3, PKM, CD47, GPI, MRPL19,
ME1, RHOB, CHORDC1, TMEM100, C3, EPHA3, KRT13, MSMO1, PRKCA, TMEM176B, ENO2, CCL17, CYB5A, PFKP, FASTKD3, LPIN1, MUC16, DMTF1, BZW2, IGFBP4, SST, HAPLN1, ZNF185, KLK11, RDH11,
PLTP, L1CAM, VSIG4, NRN1, JMJD6, KHDRBS3, CCDC86, PGK1, CTSZ, PDHX, EIF5, SCD, DDIT4, GUK1, P4HA2, TWF1, HSD17B12, KDM5D, LUM, ITM2A, HMOX1
